# BA-39-OX47_0.1uM

Organism: Homo sapiens
Source: Harmonizome dataset NIBR DRUG-seq U2OS MoA Box Gene Expression Profiles
Set type: drug perturbation
Association: gene-drug perturbation associations by differential expression of gene following drug perturbation
Measurement: gene expression by RNA-seq

Dose=0.1uM, N-[(3S)-3-[benzoyl(methyl)amino]-4-phenylbutyl]isoquinoline-3-carboxamide (Novartis, 59475208)

Increased expression (44):
- LGALS3BP (galectin 3 binding protein)
- DNAJA1 (DnaJ heat shock protein family (Hsp40) member A1)
- UBA1 (ubiquitin like modifier activating enzyme 1)
- PPP4C (protein phosphatase 4 catalytic subunit)
- THOC6 (THO complex subunit 6)
- LMNA (lamin A/C)
- HSPB1 (heat shock protein family B (small) member 1)
- PTOV1 (PTOV1 extended AT-hook containing adaptor protein)
- COX8A (cytochrome c oxidase subunit 8A)
- CDC20 (cell division cycle 20)
- SIVA1 (SIVA1 apoptosis inducing factor)
- KRT81 (keratin 81)
- UBE2C (ubiquitin conjugating enzyme E2 C)
- COL28A1 (collagen type XXVIII alpha 1 chain)
- SNRPB (small nuclear ribonucleoprotein polypeptides B and B1)
- RAB8A (RAB8A, member RAS oncogene family)
- EIF5AL1 (eukaryotic translation initiation factor 5A like 1)
- SEC61A1 (SEC61 translocon subunit alpha 1)
- PHPT1 (phosphohistidine phosphatase 1)
- NSMCE1 (NSE1 component of SMC5/6 complex)
- BOP1 (BOP1 ribosomal biogenesis factor)
- NCSTN (nicastrin)
- LGALS1 (galectin 1)
- PDLIM4 (PDZ and LIM domain 4)
- RPS5 (ribosomal protein S5)
- PEF1 (penta-EF-hand domain containing 1)
- REXO5 (RNA exonuclease 5)
- CALU (calumenin)
- KRT17 (keratin 17)
- YIF1A (Yip1 interacting factor homolog A, membrane trafficking protein)
- CORO1C (coronin 1C)
- RABAC1 (Rab acceptor 1)
- PTK7 (protein tyrosine kinase 7 (inactive))
- PFN1 (profilin 1)
- PLEC (plectin)
- TIMP1 (TIMP metallopeptidase inhibitor 1)
- SCAND1 (SCAN domain containing 1)
- EIF3G (eukaryotic translation initiation factor 3 subunit G)
- FARSA (phenylalanyl-tRNA synthetase subunit alpha)
- TNNI3 (troponin I3, cardiac type)
- BOK (BCL2 family apoptosis regulator BOK)
- NUDT1 (nudix hydrolase 1)
- RPS15A (ribosomal protein S15a)
- FAM174C (family with sequence similarity 174 member C)

Decreased expression (120):
- GNAS (GNAS complex locus)
- JPT1 (Jupiter microtubule associated homolog 1)
- PLAC8 (placenta associated 8)
- ATP5PF (ATP synthase peripheral stalk subunit F6)
- SNX5 (sorting nexin 5)
- SRSF2 (serine and arginine rich splicing factor 2)
- SNX24 (sorting nexin 24)
- SAP30L (SAP30 like)
- SLC25A5 (solute carrier family 25 member 5)
- ZNF133 (zinc finger protein 133)
- SRSF10 (serine and arginine rich splicing factor 10)
- PHF20 (PHD finger protein 20)
- ARFGAP3 (ARF GTPase activating protein 3)
- HBEGF (heparin binding EGF like growth factor)
- RSAD1 (radical S-adenosyl methionine domain containing 1)
- CTCF (CCCTC-binding factor)
- MRPS35 (mitochondrial ribosomal protein S35)
- TCP1 (t-complex 1)
- RAB5IF (RAB5 interacting factor)
- DYRK4 (dual specificity tyrosine phosphorylation regulated kinase 4)
- RPS20 (ribosomal protein S20)
- RPS17 (ribosomal protein S17)
- WASHC5 (WASH complex subunit 5)
- RPS12 (ribosomal protein S12)
- FOCAD (focadhesin)
- PWP1 (PWP1 homolog, endonuclein)
- NIPSNAP2 (nipsnap homolog 2)
- CCSER2 (coiled-coil serine rich protein 2)
- RPS23 (ribosomal protein S23)
- SRSF3 (serine and arginine rich splicing factor 3)
- INTS9 (integrator complex subunit 9)
- PDHA1 (pyruvate dehydrogenase E1 subunit alpha 1)
- SLC25A21 (solute carrier family 25 member 21)
- ARL3 (ARF like GTPase 3)
- PTPRJ (protein tyrosine phosphatase receptor type J)
- MRPL47 (mitochondrial ribosomal protein L47)
- RPS27A (ribosomal protein S27a)
- AAGAB (alpha and gamma adaptin binding protein)
- VASN (vasorin)
- RIMS3 (regulating synaptic membrane exocytosis 3)
- NHSL2 (NHS like 2)
- WBP1L (WW domain binding protein 1 like)
- SCPEP1 (serine carboxypeptidase 1)
- EID2B (EP300 interacting inhibitor of differentiation 2B)
- MED19 (mediator complex subunit 19)
- WARS2 (tryptophanyl tRNA synthetase 2, mitochondrial)
- POLR2M (RNA polymerase II subunit M)
- RPL27A (ribosomal protein L27a)
- RPL9 (ribosomal protein L9)
- DPM1 (dolichyl-phosphate mannosyltransferase subunit 1, catalytic)
- RPL7A (ribosomal protein L7a)
- CCT6A (chaperonin containing TCP1 subunit 6A)
- TOM1L2 (target of myb1 like 2 membrane trafficking protein)
- EEF1A1 (eukaryotic translation elongation factor 1 alpha 1)
- RIPK1 (receptor interacting serine/threonine kinase 1)
- TAF9 (TATA-box binding protein associated factor 9)
- RPL4 (ribosomal protein L4)
- HNRNPA2B1 (heterogeneous nuclear ribonucleoprotein A2/B1)
- GNL3 (G protein nucleolar 3)
- ZIM3 (zinc finger imprinted 3)
- RCAN2 (regulator of calcineurin 2)
- CFH (complement factor H)
- NDN (necdin, MAGE family member)
- TMEM106B (transmembrane protein 106B)
- RHPN1 (rhophilin Rho GTPase binding protein 1)
- TMEM200C (transmembrane protein 200C)
- VEZF1 (vascular endothelial zinc finger 1)
- YBX1 (Y-box binding protein 1)
- HTATIP2 (HIV-1 Tat interactive protein 2)
- MXI1 (MAX interactor 1, dimerization protein)
- RAN (RAN, member RAS oncogene family)
- SMIM10L1 (small integral membrane protein 10 like 1)
- STMN1 (stathmin 1)
- MDFIC (MyoD family inhibitor domain containing)
- XAGE1A (X antigen family member 1A)
- ZWINT (ZW10 interacting kinetochore protein)
- STYX (serine/threonine/tyrosine interacting protein)
- NME1-NME2 (NME1-NME2 readthrough)
- FHL2 (four and a half LIM domains 2)
- EIF3F (eukaryotic translation initiation factor 3 subunit F)
- TIMM10 (translocase of inner mitochondrial membrane 10)
- RPL11 (ribosomal protein L11)
- RTF2 (replication termination factor 2)
- EIF1 (eukaryotic translation initiation factor 1)
- JTB (jumping translocation breakpoint)
- NCBP2AS2 (NCBP2 antisense 2 (head to head))
- RSU1 (Ras suppressor protein 1)
- AKR1B1 (aldo-keto reductase family 1 member B)
- MAPRE1 (microtubule associated protein RP/EB family member 1)
- CRELD2 (CRELD disulfide isomerase 2)
- RPL12 (ribosomal protein L12)
- RPL3 (ribosomal protein L3)
- SENP6 (SUMO specific peptidase 6)
- CKS2 (CDC28 protein kinase regulatory subunit 2)
- NDUFAF6 (NADH:ubiquinone oxidoreductase complex assembly factor 6)
- POLE3 (DNA polymerase epsilon 3, accessory subunit)
- RNF114 (ring finger protein 114)
- PGM1 (phosphoglucomutase 1)
- TMEM170A (transmembrane protein 170A)
- TYW3 (tRNA-yW synthesizing protein 3 homolog)
- PRKRA (protein activator of interferon induced protein kinase EIF2AK2)
- TCFL5 (transcription factor like 5)
- TMEM126A (transmembrane protein 126A)
- PSMB5 (proteasome 20S subunit beta 5)
- GDI2 (GDP dissociation inhibitor 2)
- EIF3I (eukaryotic translation initiation factor 3 subunit I)
- ATXN7L3B (ataxin 7 like 3B)
- RAD21 (RAD21 cohesin complex component)
- C1QBP (complement C1q binding protein)
- CYREN (cell cycle regulator of NHEJ)
- SUGT1 (SGT1 assembly cochaperone of MIS12 kinetochore complex)
- TXNDC17 (thioredoxin domain containing 17)
- CHPT1 (choline phosphotransferase 1)
- TM4SF1 (transmembrane 4 L six family member 1)
- RBMX (RNA binding motif protein X-linked)
- S100A10 (S100 calcium binding protein A10)
- MRPL48 (mitochondrial ribosomal protein L48)
- ZMYND19 (zinc finger MYND-type containing 19)
- UBE2E3 (ubiquitin conjugating enzyme E2 E3)
- MAOA (monoamine oxidase A)

Link: https://pubchem.ncbi.nlm.nih.gov/compound/59475208
